Organism: Mus musculus
Source: Enrichr library RNA-Seq Disease Gene and Drug Signatures from GEO
Set type: genes differentially expressed between conditions of a GEO RNA-seq study
Resource: http://www.ncbi.nlm.nih.gov/geo/

Up-regulated or higher (497):
4833439L19Rik, Albfm1, A2m, Abca8b, Ablim1, Acadvl, Acer2, Aco2, Acsl4, Adam9, Adamts1, Adgre1, Adh1, Adh5, Adipor2, Adk, Afp, Ago2, Agt, Ahcyl1, Ak4, Akap12, Akr1b7, Aldh1l1, Aldoa,
Aldoc, Alkbh5, Ang, Angptl3, Ankrd37, Anxa2, Anxa5, Ap3m1, Apoa4, Apoa5, Apobec1, Apoc3, Arf1, Arf4, Arf6, Arg1, Arhgap29, Arhgef3, Arhgef7, Arl5a, Armcx4, Arnt, Asgr1, Ass1, Atf6,
Atg101, Atg4c, Atg4d, Atp1a1, Atp5f1b, Atp5pb, Atp7a, B2m, B3galt1, B4galt1, Baiap2l1, BC004004, BC023105, Bhlhe40, Bhmt, Bmp2k, Bnip3, Bnip3l, Bsg, Btg2, C1qb, C1qc, C2cd3, Calr, Cast,
Cbr1, Ccdc107, Ccnd3, Ccs, Cd274, Cd38, Cd44, Cd5l, Cdc50a, Cdkn1a, Cebpa, Cebpg, Cerk, Ces1c, Cfh, Cfhr2, Cfp, Chdh, Chp1, Cited2, Clec2d, Clpx, Col4a1, Copb1, Coq10b,
Cox7b, Cox8a, Coxfa4, Cp, Cpb2, Cps1, Creg1, Crem, Csf1r, Csnk1a1, Cth, Ctsc, Ctss, Cul1, D5Ertd579e, Dapk1, Dars1, Dcaf17, Derl2, Dlc1, Dld, Dnajb9, Dnajc12, Dnajc5, Dusp1,
Dusp3, Dusp6, Eef1a1, Eef1b2, Eef2, Efna1, Egfr, Egln1, Egln3, Eif1a, Eif4a2, Eno1, Epo, Eprs1, Eps8l2, Ero1a, Etnppl, Ets1, F10, F2, F2r, Fabp4, Fabp5, Fah, Fam162a,
Fbp1, Fermt2, Ffar4, Fga, Fgb, Fgf1, Fgg, Fgl1, Flnb, Fh1, Flt1, Fndc3b, Fosl2, Fpgs, Ftl1, Fyttd1, G6pc1, Gabbr2, Gapdh, Gbe1, Gc, Gfpt1, Gfra1, Gigyf2, Gjb2, Gm10053,
Gm10275, Gm12250, Gm15280, Gm15500, Gm28437, Gm28438, Gm28661, Gm29216, Gvin2, Gm7336, Gm7694, Gm9843, Gnmt, Golga2, Got1, Gpcpd1, Gramd2b, Grb10, Grem2, Gtf2b, Gulo, Gvin1, Gys1, H2-D1, H2-K1,
H2-Q10, H6pd, Hacd3, Hao1, Hbs1l, Higd1a, Hipk3, Hmox1, Hnrnph2, Hp, Hpx, Hs6st1, Hsd17b13, Hsp90b1, Hspa13, Hspa5, Hspa9, Hspb8, Ifitm2, Igf1, Igfbp1, Igfbp2, Il13ra1, Il17ra, Il17rb,
Il1r1, Il6st, Inhbb, Insig1, Insig2, Irf6, Irf7, Irf8, Irs2, Itgav, Itih3, Iyd, Jun, Junb, Jund, Kdm3a, Kdm4b, Kdm5a, Keap1, Kif21a, Klhl25, Klhl9, Kng1, Kng2, Krt18,
Krt8, Kyat3, Lancl1, Lcn2, Ldha, Leap2, Lepr, Lgmn, Lgr4, Litaf, Lonp1, Loxl2, Lrg1, Lrp5, Lrrc58, Lysmd3, Manf, Map3k1, Map4, Mapkapk2, Marco, Mcam, Mdh1, Mif, Mpeg1,
Mrpl45, Mrtfb, Msn, mt-Atp6, mt-Atp8, mt-Co2, mt-Co3, mt-Cytb, mt-Nd1, Mt1, Mt2, Mthfd1l, Mtss1, Mxi1, Nabp1, Nags, Nampt, Ncapd2, Ncoa4, Ndrg1, Nedd4l, Nfil3, Nipal1, Npepps, Nr1i2,
Nr3c1, Nr5a2, Nudt4, Oaf, Oat, Or2v1, Onecut2, P4ha1, P4ha2, P4hb, Paics, Pbld2, Pck1, Pcx, Pde3b, Pde4b, Pdk1, Pdk2, Pecam1, Peg3, Pfkfb3, Pfkl, Pfkp, Pgam1, Pgk1,
Pgm2, Phip, Gpi1, Pik3ap1, Pim1, Pitpnc1, Pitpnm2, Pkm, Plec, Plekha2, Plk3, Plod3, Pnp, Pnrc1, Ppargc1a, Ppat, Ppme1, Ppp1r15a, Ppp1r3b, Ppp2r2d, Prdx2, Prdx6, Prelid1, Prlr, Psma1,
Ptp4a1, Ptpn1, Ptprj, Qsox1, Rab18, Raf1, Rangap1, Rap1b, Rapgef2, Rapgef4, Raph1, Rasgef1b, Rbbp7, Rbms1, Rbp4, Rce1, Rlf, Rnase4, Rnf11, Rnf128, Rnf145, Rnf217, Robo1, RP24-560O24, Rpl13a,
Rpl19, Rpl3, Rpl9, Rps14, Rps15a, Rps2, Rps27, Rps6, Rps7, Rps9, Rpsa, Rxra, Scyl2, Sdc4, Seh1l, Selenbp1, Selenok, Selenop, Serpina10, Serpina1e, Serpina3f, Serpina3g, Serpina3k, Serpina3m, Serpina3n,
Serpina7, Serpine1, Sf3b1, Sfxn2, Shmt2, Shroom1, Sidt2, Sigmar1, Sirpa, Slc12a4, Slc16a1, Slc1a4, Slc25a13, Slc25a15, Slc25a22, Slc25a25, Slc2a1, Slc30a10, Slc38a2, Slc39a1, Slc39a14, Slc41a2, Slc41a3, Slc4a4, Slc6a6,
Smox, Smtnl2, Snx5, Socs2, Sorbs3, Spcs2, Sppl2a, Srp54b, Srpra, Srsf5, Srxn1, Ssr3, St3gal1, St3gal4, St3gal5, St6gal1, Stat3, Steap4, Sult1a1, Sult1d1, Tat, Tbc1d8, Tbc1d8b, Tcf24, Tead1,
Tent5a, Tgm2, Tgtp2, Timd4, Timp3, Tm4sf4, Tmed5, Tmem106b, Tmem248, Tmem263, Tmsb10, Tmsb4x, Tmx4, Tnfaip1, Tnfrsf12a, Tomm70a, Tpi1, Tpm4, Tram1, Trf, Trim56, Trim8, Trp53inp1, Tspan4, Tspan9,
Ttc17, Tubb4b, Tubb6, Txn2, Uck1, Ugp2, Unc119b, Uox, Usp1, Vegfa, Vim, Vldlr, Wasl, Wbp1l, Wsb1, Zbtb18, Zbtb7c, Zfp36l1, Zim1, Zfp292, Zscan26

Down-regulated or lower (495):
2810459M11Rik, Aadac, Aars1, Abat, Abca1, Abca6, Abca8a, Abcb11, Abcb4, Abcc2, Abcc6, Abcd2, Abcd3, Abcg8, Abhd2, Acaa1b, Acaa2, Acaca, Acad11, Acat1, Acbd5, Aco1, Acox2, Acsl1, Acsl5,
Actb, Actg1, Actn4, Adi1, Afmid, Agpat2, Agxt, Ahctf1, Ahcy, AI182371, Ak2, Akr1c14, Akr1c20, Akr1c6, Akr1d1, Alb, Alcam, Aldh1b1, Aldh3a2, Aldh4a1, Aldh8a1, Aldob, Amacr, Ambp, Amdhd1,
Amfr, Aox3, Apoa1, Apoa2, Apob, Apoc1, Apoc4, Apoe, Apof, Apoh, Apom, Aqp9, Arhgap35, Arrdc3, Arsg, Atf5, Atl3, Atp13a3, Atxn7l3b, Azgp1, Bbox1, Bche, Bdh1, Birc6, Bmp1,
Bzw1, C130074G19Rik, C3, C4b, C8a, Ca3, Cald1, Calm2, Canx, Capn2, Caprin1, Cat, Cbx5, Ccser2, Cd164, Cdh2, Cdk6, Celf1, Ces1d, Cfb, Chd4, Chka, Cldn1, Cldn3, Cluh,
Cnn3, Cnot1, Col14a1, Col18a1, Col1a2, Col3a1, Coq8a, Cpn1, Cpn2, Cpox, Cpt1a, Cpt2, Creb3l3, Crot, Csad, Ctnnb1, Ctsb, Ctsl, Cxadr, Cxcl12, Cyb5a, Cyb5b, Cyp1a2, Cyp2a12, Cyp2a22,
Cyp2b9, Cyp2c37, Cyp2c23, Cyp2c68, Cyp2d26, Cyp2d9, Cyp2e1, Cyp2j5, Cyp3a11, Cyp3a16, Cyp3a25, Cyp3a41a, Cyp3a44, Cyp4a10, Cyp4a14, Nopchap1, Daam1, Ddb1, Ddi2, Ddx17, Decr1, Dennd5b, Deptor, Dgat2, Dhcr24,
Dnaja1, Dpys, Dsc2, Dsg2, Dsp, Dync1h1, Ece1, Ehhadh, Eif4a1, Eif4g1, Eif4g2, Elovl2, Elovl5, Entpd5, Epb41, Epha1, Ephx2, Erap1, Erbb3, Erbin, Etfdh, Etnk1, Evi5, F11, F5,
Faah, Fabp1, Fads1, Fads2, Fam120a, Fasn, Fbxo21, Fbxo3, Fdft1, Fkbp4, Fkbp5, Fmo1, Fn1, Ftcd, Fth1, Gbp10, Gbp11, Gbp2, Gbp3, Gbp6, Gbp7, Gbp9, Gcdh, Gclc, Gclm,
Ghr, Gjb1, Gk, Gldc, Glud1, Glul, Glyctk, GM15662, Mtrnr2l7, Gm42927, Gm43302, Gm4952, Gna12, Gne, Got2, Gpd1, Gpld1, Gpx1, Grhpr, Gsta3, Gstz1, Hadh, Hagh, Hal, Hao2,
Hba-a1, Hba-a2, Hbb-bs, Hectd1, Herpud1, Hgd, Hjurp, Hmgb1, Hmgcr, Hmgcs1, Hmgcs2, Hnf4a, Hnrnpk, Hnrnpu, Hoga1, Hook3, Hpgd, Hpn, Hrg, Hsd3b3, Hsd3b7, Hsp90ab1, Hspa8, Huwe1, Hykk,
Idh1, Ifi47, Igf2, Igf2r, Igfals, Igfbp4, Igtp, Iigp1, Inhbc, Inmt, Insr, Iqgap2, Irgm2, Itih1, Itih2, Itih4, Itm2b, Itpr1, Kif1b, Kif1c, Klkb1, Kmo, Lamp2, Larp1, Larp4b,
Lasp1, Ldlr, Lect2, Lipa, Lonp2, Lpl, Lpp, Lrp1, Lrrc3, Lyst, Maob, Mapk14, Masp1, Mat1a, Mbl2, Met, Tmt1a, Mgam, Mgst1, Mia2, Mims2, Mki67, Mmd, Mmp19, Mocs1,
Mpc1, Mpp1, Msmo1, Msrb1, mt-Nd2, mt-Nd3, mt-Nd4, mt-Nd5, mt-Nd6, Mthfd1, Mttp, Mtus1, Mylk, Myo18a, Myo5b, Ndrg2, Nectin1, Nedd4, Nfib, Nherf1, Nipsnap1, Nnt, Notch2, Npc1, Nqo2,
Nsd1, Nucleolin, Osgin1, Otc, Pah, Papss2, Paqr9, Pcdh1, Pctp, Pcyox1, Pdxk, Pecr, Pemt, Pgrmc1, Pid1, Pipox, Plg, Plin2, Plxna2, Plxnb1, Plxnb2, Pon1, Por, Ppa1, Ppara,
Ppip5k2, Ppm1k, Prdx1, Prkd3, Proc, Prodh2, Prok1, Prox1, Proz, Prpf8, Prrc2b, Psap, Psd3, Pten, Ptma, Ptprd, Ptprf, Pygl, Pzp2, Rab43, Rdh7, Rdh9, Rdx, Reep6, Reln,
Rgn, Rhobtb1, Rnf141, Rnf213, Rtn4, S1pr1, Saa4, Sardh, Sc5d, Scap, Scarb1, Scarb2, Scp2, Sdc1, Sdc2, Sec14l2, Sel1l, Sema4g, Sephs2, Serpina1a, Serpina1b, Serpina1c, Serpina1d, Serpinc1, Serpind1,
Serpinf1, Serpinf2, Sesn3, Sfxn1, Sgpl1, Sh3bgrl2, Sh3d19, Sh3pxd2a, Shmt1, Slc10a1, Slc10a5, Slc13a3, Slc16a12, Slc16a2, Slc16a7, Slc17a2, Slc19a2, Slc22a23, Slc25a5, Slc26a1, Slc27a2, Slc27a5, Slc2a2, Slc31a1, Slc35e2,
Slc38a3, Slc40a1, Slc6a13, Slco1b2, Sord, Sort1, Spp2, Sptan1, Sptbn2, Sqstm1, Srebf1, St13, Stard10, Stat1, Stra6l, Stt3b, Sult2a1, Sult2a8, Svil, Syne2, Taok3, Tap1, Tbl1xr1, Hc, Tdo2,
Tgtp1, Timd2, Tkfc, Tlcd4, Tmbim6, Tmem150a, Tmem176a, Tmem64, Tmprss6, Tmt1b, Tnpo1, Tnrc6b, Tpm3, Trim28, Trip12, Tsc22d1, Tspan12, Tst, Ttc36, Ttc38, Ttpa, Ttr, Tut4, Tut7, Txndc5,
Ubb, Ubc, Ubr4, Ugt1a1, Ugt2b34, Ugt2b35, Ugt2b36, Ugt2b5, Ugt3a2, Upb1, Upp2, Usp9x, Vcp, Vnn3, Vps13d, Vwa8, Wwp1, Xdh, Zc3hav1, Zhx3

Gene set: DMOG Liver GSE74170
Study: GSE74170
